Organism: Homo sapiens
Source: Enrichr library LINCS L1000 Chem Pert Consensus Sigs
Set type: genes differentially expressed after treatment with a drug or compound
Resource: https://maayanlab.cloud/sigcom-lincs/#/Download

Up-regulated or higher (247):
ASGR2, PRR15L, ZNF22, RIOX2, ACOT7, F8, RPS5, ADO, RARRES2, GPM6A, RNASE6, CHD1L, USP9Y, FXYD6, CLEC7A, LY6D, SDC2, CCNB1, CAPN1, CADM1, CSNK1A1, BCHE, PPL, ANOS1, MATN2,
BEX3, CA2, SNX7, IFI27, KRT5, SCRG1, GBA3, HS2ST1, YBX3, LPAR6, FGFR3, MAFB, SLC27A2, PEX2, CDO1, FCGBP, TRAPPC3, GPR88, HSPA8, EDN1, RCBTB2, CSRP2, CDH1, CTBS, SELENOP,
KRT16, SHMT2, ADCY2, COL2A1, EXPH5, CSTA, CYP4B1, CKB, MAF, TMEM176A, CD93, ENTPD1, ABHD6, LAP3, TSC22D3, GPM6B, PIPOX, SLC1A4, MAP2K6, ATP6V0D1, DYNC2H1, FGGY, TIMP3, TUBB2B, CH25H,
BMP5, ELN, PFN2, ID4, RIDA, PLEKHB1, RRAGD, GGH, PTPRN2, PUF60, ID3, EPS8L2, SYBU, ADK, A2M, CASP1, FAM107A, TFDP2, IL1RN, CPVL, DNM1L, MAOA, CES1, ANXA1, TSPAN7,
FADS2, KRT19, GLUL, POSTN, SERPING1, CD36, PID1, VWA5A, RAB32, DDX3Y, GNAI1, ID1, APOM, TDO2, CCDC6, S100P, PSMD10, ATP5F1B, DCTN2, CD59, TSPYL5, SCGB1A1, THAP12, CLEC4A, KCTD12,
PSMA1, CXCL14, TUBB2A, COXFA4L2, ADIRF, HIGD1A, ECI2, S100A2, PCOLCE2, CPE, THBD, PLA1A, CLEC3B, PKIG, ASCL1, ALCAM, CD3D, ID2, KRT8, PLA2G2A, PTGER4, FAIM, TMEM176B, GPX7, FKBP5,
MUC1, KLF9, ACAT2, TRIM29, PLEKHF2, MSRB1, ABAT, MFAP3L, DNASE1L3, TM7SF2, TNNC1, STAB1, ATF3, MAD1L1, GLUD2, HMGN3, DLD, SLC15A2, ADGRF5, KDM5D, TACSTD2, ESD, SERPINF1, BBOX1, PALLD,
IFRD2, FRZB, CETN2, INHBA, MYO1B, SCYL2, AGO3, SUMO3, ITM2C, MYCL, CPA3, MFAP4, DSP, SNAI2, GAS2, DYSF, CALCA, CHFR, FGL2, ACTA1, C2, NFATC3, AKR7A3, GPER1, HSP90AA1,
ZSCAN18, S100A14, BHMT2, RGCC, NEBL, HTATIP2, VPS51, SPATS2L, LSM5, AGT, CCN2, SLC37A4, PPP3CA, AQP3, ADGRG2, GPX3, DKK4, MSMB, SERPINA1, SPOCK2, ZIC1, HSPA2, ACKR1, KRT6B, DCXR,
FABP7, TBX2, EIF1AY, SGPP1, BGN, KCNN2, FXYD1, ANGPT1, HLA-DQA1, GADD45B, CRYAB, TJP2, CD14, BEX4, LGALS2, ARL3, CRIP2, PTP4A3, FAR2, EGR2, RPS4Y1, UBE2E3

Down-regulated or lower (248):
EREG, BICC1, PDGFRL, PRKAR2B, JADE2, SMC1A, TSC22D2, TM4SF1, OPHN1, NQO1, LOXL2, EEIG1, GALNT7, FAP, HELLS, DLG3, NET1, GPC4, LOX, TIPARP, TMEM63A, PBX1, PXDN, CSNK1E, MAPKAPK2,
EHD3, TSEN2, CORO2A, RPS6KA5, KDSR, FNDC3B, CLDN4, NLRP2, COPS7A, ENTPD4, GABRE, TMED9, GFRA1, TPM2, SCD, STAR, ELK3, CD38, FOXE1, RECK, SNX5, RBMS1, PLAUR, CDC34, CNIH4,
KYNU, GDF15, CSGALNACT1, PMEPA1, RALGDS, P2RX5, YWHAB, VSNL1, AKAP12, NPY, FSD1, FIS1, ECE1, MMD, ELANE, ADM, ADIPOQ, TWIST1, BCL3, TCIM, RFX5, IGF2BP3, GPRC5A, NRIP1, PHLDA1,
AK5, MANSC1, NANOG, RRBP1, NEFM, SLC35F2, TRIM14, PLEKHA1, CCDC47, PTGIS, ITPR3, MECOM, TRIB2, RNF24, DRAM1, LDLR, NEFH, CDR2, PLA2G2D, DEPTOR, ABCC1, LRIG1, ZMAT3, FKBP11, FKBP14,
TRIM16, TNFSF4, RAB15, GCC2, PTPRA, TPBG, MYOF, TMEM243, NOP56, ADGRE5, PFKFB3, PLIN1, ALDH1A3, ACAA1, SNRPB2, HOXA5, DUSP4, GOLM1, TRANK1, DOCK9, MEIS2, FGFR2, HMGA2, CSAD, APMAP,
DUSP5, SNAP25, SEMA3C, DIPK1A, DDX17, NTS, SERPINE2, SQSTM1, IER2, DPYSL3, CHSY1, LAMA4, POU4F1, INSIG1, PSD3, GAS1, TNFRSF10B, VCL, FA2H, GNG11, AUH, ABL1, VEGFA, UBXN7, TFAP2C,
VAMP1, DDX21, PLAAT3, PDE4B, LDOC1, MGLL, GLYR1, IER3, MPPED2, TRAF5, RAP2B, EDRF1, RND3, ACSL1, ANXA10, HOXC6, COL10A1, RBPMS, DHRS3, TFPI2, GABARAPL1, TBC1D9, CXCL8, SEC62, PRPF4,
TMEM230, SOX4, AKAP1, VLDLR, TIMP1, CTSA, DNAJA3, EPS8, OSMR, IARS2, MFSD1, CRK, ADCY9, LIN28A, SMARCA2, UBA1, LPGAT1, CD55, CD46, GOLGA2, SYCP2, FAM3C, HEG1, ZNF91, SHB,
TSPAN13, TMX4, LAMB1, AMIGO2, BFAR, SPOCK1, NFE2L3, TRIM32, TFF1, PLOD2, GALNT6, CFI, DUSP6, CEACAM6, SCD5, SUSD4, SHTN1, STC1, ADAM12, TMEM158, KDM3A, PTCH1, KCNJ2, PAQR4, EIF1AX,
RNF6, SFRP1, TXNRD1, ESR1, EIF5A, PCNA, CASP2, MED1, PLPP2, RAD23B, ARNT2, GINS1, SMC5, SERINC5, NT5E, RAB8A, SPRY4, TIMM22, FXYD5, KIF14, SYT1, LY75, HOXD1

Set: Methylene-Chloride
